# E2 6 hrs GSE45643 mcf7:213

Organism: Homo sapiens
Source: Enrichr library MCF7 Perturbations from GEO
Set type: genes differentially expressed in MCF7 cells after a perturbation
Resource: http://www.ncbi.nlm.nih.gov/geo/

Up-regulated or higher (356):
UHRF1, POLA2, CCNB1, CTPS1, SNRPF, BRI3BP, SRSF2, UCK2, RNF26, TUBA3D, PRR11, CENPF, TSKU, EXOSC5, CDT1, NDC80, RPF2, SNHG15, FEN1, RFC4, SLC3A2, TMEM38B, BCYRN1, HES6, NIP7,
LDLR, ADISSP, NUP85, NEK2, BARD1, MTFP1, FANCD2, MTHFD1L, SNORD16, TUBB6, CKS1B, PRC1, TUBA1B, VRK1, FABP5, PRMT1, HSPB8, SNRNP40, RACGAP1, PIGU, TUBG1, CEP55, CKAP2L, LYSMD2, TPX2,
MRTO4, STIL, PSMG1, AHSA1, PUM3, CCDC34, NCAPG, CDK1, TACC3, BORA, THBS1, GINS3, PKIB, NUP35, RANBP1, NOP58, A4GALT, RUMY2, TTF2, CDCA3, SLC7A5, TEDC2, HERC6, TOMM40, DDX39A,
ISG20, BYSL, DSCC1, MIR586, RPP40, ASF1B, TFF1, TWNK, DDIAS, TMPO, NDUFAF2, ANLN, NOC3L, KIF14, KIF11, CDCA5, OIP5, CA12, GLA, HERC5, PBK, DHRS2, IPO4, PRMT3, NUP205,
CMSS1, TUBA3E, LTV1, MAP3K20, E2F2, XRCC3, NUSAP1, RRP15, NUDC, CTXN1, CCNF, FCMR, HAUS7, MRPS17, PARPBP, TOMM5, KIF20A, HSP90AB1, FBXO5, PRPF4, AURKA, PA2G4, CALB2, PFAS, CKS2,
NUP88, MCM2, HSPD1, NEMP1, TUBA1A, HMMR, HSPA8, AUNIP, CBX5, H4C3, NUP107, ZWINT, VARS1, RRM1, CHAF1B, NME1, CENPE, SNHG1, ALKBH2, KNSTRN, MAK16, CDCA4, HSPH1, VPS9D1-AS1, NAA15,
RRM2, MIR1228, RPL39L, LAD1, DNAJA1, DDX10, HMBS, CXCL12, NUDT1, BRIX1, H2AZ1, DARS2, HSPE1, NCAPG2, SUSD3, CDCA7, H2BC11, NDC1, SLC7A1, MT2A, YBX1, TTC27, RAPGEFL1, BUB1, RUVBL1,
GEMIN2, PRMT5, PRIM1, KNTC1, UBE2T, CENPM, CELSR2, SGO1, GPSM2, MCM10, METTL1, GINS2, SIAH2, NXT1, RMI2, PUS7, NCLN, HMGB2, TTK, HIRIP3, GMNN, PDZK1, SGK1, CCDC167, FOXM1,
PPRC1, TYMSOS, EEF1E1, CSE1L, EMG1, OIP5-AS1, CCDC86, POLE2, BOP1, CHEK1, NPM3, MCM5, GALK1, CKLF, ABCE1, RRS1, CCNB2, HNRNPA1P33, ADCY3, PLK4, NOLC1, CDKN3, PIMREG, RPL36A, H2AX,
AIMP2, TUBB4B, UBE2C, WDR12, TRIP13, KAT2A, COQ2, ARHGAP27P1, SNRPA1, ECT2, MCM6, SPDL1, HNRNPAB, GREB1, TFF3, CDC20, TUBA1C, SACK1D, NCAPD2, TYMS, RAD51AP1, FOXC1, AURKB, NR2C2AP, RPP25,
TOP2A, SUV39H1, DHCR7, NIFK, MRPL12, PNP, KIF20B, LMNB1, CEP78, HJURP, TIMELESS, RFC3, HPRT1, ACAT2, PLK1, RAN, CDC45, C1QBP, SLC25A19, RAB31, NOP56, DEPDC1, SKA3, MTHFD2, OLFM1,
CENPK, SNAR-A1, DCTPP1, PPIL1, IFRD2, CENPW, MCM3, FANCI, MCM4, PTTG1, CMC2, NOP16, MCM7, POC1A, GEMIN4, MYC, DLGAP5, KPNA2, TK1, DNAJC9, DDX21, FIRRM, MYB, TRAP1, CCNA2,
PTRH2, KIF4A, KIF2C, PRSS23, ODC1, RNASEH2A, ACOT7, IRS1, HNRNPA3, TUBB3, SRM, ACTL6A, LMNB2, MGP, HSP90AA1, CENPN, CENPA, ELOVL2, MELK, LIG1, CDCA8, RFWD3, KIFC1, BIRC5, AMD1,
TIPIN, DKC1, PDSS1, POLR3K, TUBB, PGLYRP2, COA7, SAAL1, SPC25, SPC24, NEIL2, ATAD2, HROB, DNLZ, LYAR, ASPM, CHEK2, FKBP4, FAM216A, LRR1, COLGALT1, RPL29, PTTG3P, H19, RERG,
CDCA2, RPS7, TROAP, COQ3, PHB1, GEMIN6

Down-regulated or lower (244):
ABCC3, ABCC5, ACAA2, ACHE, ACKR3, ACSS1, ADCY6, ADIRF, ALDH4A1, ANXA9, ARHGAP32, ARID5B, ASGR1, ATOSA, ATP2A3, ATP2B1-AS1, ATP2C2, ATP6V0A4, ATP6V0E2, BATF, BCAR3, BCAS1, BCAS3, BCL6, BIK,
BTG1, BTG2, C17orf58, C1orf115, C9orf152, CAMK2N1, CASTOR3P, CBX6, CCDC28A, CCDC9B, CCNG2, CD24, CDK6, CDKN1A, CEACAM6, CERS2, CGNL1, CHST15, CIRBP, CITED2, CLIC3, CORO1B, CRACDL, CRACR2B, CREBRF,
CRIP1, CROT, CTDSP2, CTNND2, CTSA, CTSH, CYB5R1, CYP2J2, CYP4B1, DDIT4, DEPP1, DLX1, DMKN, DRAM1, DYNLRB2, ECH1, ECHDC2, EFEMP1, EFHD1, EFNA1, EPAS1, ERMP1, ERP27, ESYT2, FAM107B,
FAM174B, FBP1, FEZ2, FGFR4, FLOT1, FOXO4, GATA3, GDPD3, GLS, GNS, GPER1, GRN, GSTT1, GUSB, GUSBP2, H1-2, H2AC18, H2AC19, H2AC6, H2BC21, H2BC5, H4C8, HBP1, HCAR1, HELZ2,
HILPDA, HPS3, HSD17B14, ID3, IDNK, IFI6, IFT43, IGFBP5, IGSF5, INSIG2, IQCN, IRF2BPL, IRF6, IRF9, ITGAV, KAT2B, KCNJ13, KHNYN, KIAA0319L, KIAA0513, KIF13B, KLF9, KLHL24, KRT7, LAMB2,
LIMA1, LINC02875, LITAF, LMCD1, LMO4, LRRC26, LYPD3, MB, METTL27, MIDEAS, MKNK2, MST1, MT1F, MT1H, MUC1, MXD4, MYH9, MYL5, MYO1B, NCAM2, NDRG1, NUDT7, NVL, PGM5, PIK3IP1,
PLEKHF1, PLGRKT, PMP22, PMS2P4, PNPLA7, POLD4, PPFIBP2, PPP1R3C, PPP3CA-DT, PRKCD, PRKCH, PRRG2, PRSS8, PVALB, PWWP3B, RAB26, RAP1GAP, RBKS, RFTN1, RHBDF1, RHBDL3, RHOC, RILPL2, RND3, RNF144B,
RNU1-3, RNVU1-18, RRAS, RTN2, RWDD2A, RXRA, S100A16, S1PR3, SALL4, SASH1, SAT1, SCARNA9, SCPEP1, SELENBP1, SELENOP, SERHL2, SGCG, SGSM2, SH3BP4, SLC24A3, SLC44A1, SMARCE1, SMPDL3A, SPDEF, SPSB3,
SSPOP, ST3GAL1, ST6GAL1, STOM, SUSD2, SUSD6, SYNJ2BP, TACC1, TACSTD2, TENM3, TGFB3, TIMP3, TLE2, TM4SF1, TM7SF2, TMC4, TMEM132A, TMEM150A, TMEM59, TNS3, TP53INP1, TRIQK, TSC22D3, TSPAN31, TUFT1,
TXNIP, UCP2, UPK1A, UPK2, UPK3B, VAMP5, VPS9D1, WBP1, WDR13, WIPI1, WNT3A, YPEL2, YPEL3, YPEL5, ZFP36L2, ZG16B, ZNF217, ZNF467, ZNF524

Study: GSE45643
